Set: UNC 0638
Species: Homo sapiens
Database: Harmonizome dataset DeepCoverMOA Drug Mechanisms of Action
Link: https://pubchem.ncbi.nlm.nih.gov/compound/46224516
Set type: drug perturbation
Association: gene-small molecule associations by differential expression of gene following small molecule perturbation
Measurement: protein expression by mass spectrometry

High expression (98):
- APOB (apolipoprotein B)
- TMEM59 (transmembrane protein 59)
- NDFIP1 (Nedd4 family interacting protein 1)
- FGFBP1 (fibroblast growth factor binding protein 1)
- LAPTM4A (lysosomal protein transmembrane 4 alpha)
- ITM2B (integral membrane protein 2B)
- APOE (apolipoprotein E)
- APLP2 (amyloid beta precursor like protein 2)
- ITM2C (integral membrane protein 2C)
- NDFIP2 (Nedd4 family interacting protein 2)
- NCOA4 (nuclear receptor coactivator 4)
- TNFSF9 (TNF superfamily member 9)
- APP (amyloid beta precursor protein)
- SPINT2 (serine peptidase inhibitor, Kunitz type 2)
- CLU (clusterin)
- PSAP (prosaposin)
- TMEM248 (transmembrane protein 248)
- LDLR (low density lipoprotein receptor)
- NBR1 (NBR1 autophagy cargo receptor)
- TNFRSF1A (TNF receptor superfamily member 1A)
- GINM1 (glycosylated integral membrane protein 1)
- SQSTM1 (sequestosome 1)
- TAX1BP1 (Tax1 binding protein 1)
- PCSK9 (proprotein convertase subtilisin/kexin type 9)
- CRIM1 (cysteine rich transmembrane BMP regulator 1)
- AREG (amphiregulin)
- SDC4 (syndecan 4)
- IL6ST (interleukin 6 cytokine family signal transducer)
- IFNGR1 (interferon gamma receptor 1)
- SCD (stearoyl-CoA desaturase)
- LRP10 (LDL receptor related protein 10)
- IL13RA1 (interleukin 13 receptor subunit alpha 1)
- HMGCR (3-hydroxy-3-methylglutaryl-CoA reductase)
- MAP1LC3B2 (microtubule associated protein 1 light chain 3 beta 2)
- MFGE8 (milk fat globule EGF and factor V/VIII domain containing)
- FDFT1 (farnesyl-diphosphate farnesyltransferase 1)
- PLEKHB2 (pleckstrin homology domain containing B2)
- CLDND1 (claudin domain containing 1)
- HMGCS1 (3-hydroxy-3-methylglutaryl-CoA synthase 1)
- RNF149 (ring finger protein 149)
- RNF130 (ring finger protein 130)
- CPA4 (carboxypeptidase A4)
- IDI1 (isopentenyl-diphosphate delta isomerase 1)
- IFNAR1 (interferon alpha and beta receptor subunit 1)
- RELT (RELT TNF receptor)
- OSMR (oncostatin M receptor)
- MSMO1 (methylsterol monooxygenase 1)
- ACSS2 (acyl-CoA synthetase short chain family member 2)
- TMEM200A (transmembrane protein 200A)
- SERINC3 (serine incorporator 3)
- CTSH (cathepsin H)
- IGFBP6 (insulin like growth factor binding protein 6)
- CTSL (cathepsin L)
- TNFRSF10B (TNF receptor superfamily member 10b)
- F2RL1 (F2R like trypsin receptor 1)
- UGCG (UDP-glucose ceramide glucosyltransferase)
- SERINC1 (serine incorporator 1)
- SGMS2 (sphingomyelin synthase 2)
- SLC38A2 (solute carrier family 38 member 2)
- HS6ST2 (heparan sulfate 6-O-sulfotransferase 2)
- GJC1 (gap junction protein gamma 1)
- TNFRSF12A (TNF receptor superfamily member 12A)
- MFAP3L (microfibril associated protein 3 like)
- FGFR4 (fibroblast growth factor receptor 4)
- TIMP1 (TIMP metallopeptidase inhibitor 1)
- RNF223 (ring finger protein 223)
- TSPAN3 (tetraspanin 3)
- FAT1 (FAT atypical cadherin 1)
- TMEM185B (transmembrane protein 185B)
- CALCOCO2 (calcium binding and coiled-coil domain 2)
- SQLE (squalene epoxidase)
- KMT2B (lysine methyltransferase 2B)
- HS3ST1 (heparan sulfate-glucosamine 3-sulfotransferase 1)
- PTPRS (protein tyrosine phosphatase receptor type S)
- UNC5B (unc-5 netrin receptor B)
- F3 (coagulation factor III, tissue factor)
- B4GALT5 (beta-1,4-galactosyltransferase 5)
- LTBR (lymphotoxin beta receptor)
- MMADHC (metabolism of cobalamin associated D)
- CRYBG2 (crystallin beta-gamma domain containing 2)
- JAG1 (jagged canonical Notch ligand 1)
- PLAU (plasminogen activator, urokinase)
- PTTG1IP (PTTG1 interacting protein)
- ADIPOR1 (adiponectin receptor 1)
- CERK (ceramide kinase)
- MVK (mevalonate kinase)
- STARD4 (StAR related lipid transfer domain containing 4)
- HAS3 (hyaluronan synthase 3)
- ANGPTL4 (angiopoietin like 4)
- MARCHF7 (membrane associated ring-CH-type finger 7)
- MET (MET proto-oncogene, receptor tyrosine kinase)
- PTPRD (protein tyrosine phosphatase receptor type D)
- SEZ6L2 (seizure related 6 homolog like 2)
- SDCBP (syndecan binding protein)
- DDR1 (discoidin domain receptor tyrosine kinase 1)
- FSTL3 (follistatin like 3)
- NR1D2 (nuclear receptor subfamily 1 group D member 2)
- PCDH1 (protocadherin 1)

Low expression (100):
CELSR3, MIEF1, ZNF2, ZNF644, ANTKMT, MTERF2, PDSS1, JPT1, NTHL1, POC1B, RSAD1, IVNS1ABP, DNAL4, SDHAF3, ZNF543, CLN5, OGG1, GPT2, FUCA1, GLA, DCLRE1B, PTTG1, MUTYH, TYMS, CTSZ,
MALSU1, MTERF3, PPT1, HEXA, WHAMM, ZNF189, PPT2, SMAD1, DYNLT2B, CLPX, GLB1, MT-ND1, SPDL1, CDCA2, DNAH6, OBI1, RFLNB, ZWINT, DEPDC1, RANBP17, KIF22, ZNRD2, NAAA, RASSF3, GTF3A,
PSRC1, HPSE, ZNF584, ZNF142, NUDT8, CDC7, MRPL50, ZNF616, COMMD5, COX15, ZFP1, KNL1, DIXDC1, SCPEP1, LIAS, BIRC5, MKX, MIS18A, BRIP1, NEK2, EXO1, LCORL, CDC20, KIF18A, USP1,
RAD51AP1, SPAG5, MRPL54, MPHOSPH9, CISD3, WDR76, ZFPM1, ZSCAN5A, CDK5RAP1, SGO2, RBFA, FUCA2, KIAA0586, DMAC2L, CCDC138, ZNF286B, CEP95, EML1, ADI1, NDUFAF2, CENPF, ZBTB44, MRPL3, MRPL41, CHCHD6
